Organism: Homo sapiens
Source: Enrichr library LINCS L1000 Chem Pert
Set type: genes differentially expressed after treatment with a drug or compound
Resource: https://clue.io/

Up-regulated or higher (183):
ABAT, ABCA5, ABCC2, ACTG1, ACTN1, ACTN2, ADH5, AGGF1, AK2, AKR1B1, ANP32A, AP2S1, APEH, APOC1, APOE, AQP1, ARG2, ARHGAP33, ARHGAP35, ARID1A, ASMT, ASRGL1, ATG12, ATP1A1, ATP2B2,
ATP2B3, ATP2C1, ATP5F1C, ATXN10, BAP1, BATF, BBS9, BCKDK, BCL10, BCL2, BCR, BPESC1, BSPRY, BTBD2, C11orf71, C2CD2L, C5, CA4, CACNG4, CACNG5, CCDC30, CCDC59, CCHCR1, CCL25, CCND1,
CCND2, CD6, CDC40, CDH3, CEACAM1, CEP72, CEP76, CEP83, CERS4, CETN1, CLDN7, CLEC4A, CNTN1, COL8A2, COPZ2, COQ8A, CPD, CPED1, CROCC, CSNK2A1, CT62, CTBP2, CZIB, DICER1, DLEC1,
DMD, DNAI2, DNAJB1, DNAJC24, DRD2, DYNC2LI1, EDEM3, EGF, EGFR, EI24, EMC7, EN1, ENSA, ENTREP3, EPOR, ESR1, EZH2, FAM149B1, FBXL12, FERRY3, FGF5, FOXC2, FPGS, FRS3, FSCN1,
FTSJ1, GABRA3, GABRB3, GARRE1, GJB3, GK2, GLP2R, GPR22, GRIK1, GULP1, GZMA, H2BC4, HCFC2, HDAC6, HDGFL3, HEMK1, HES1, HLA-C, HMBS, HNF4A, HNF4G, HNRNPL, HOMER2, HSD17B11, HSP90B1,
HSPB1, HSPH1, IFNA2, IGHM, IGSF9B, ITGA5, ITGA6, JPT2, KIF5C, LAP3, LSM14A, MAIP1, MAP3K7, MELK, MNAT1, MPC2, MPIG6B, MVB12B, NABP1, NOS3, NPAS1, NPC1, NPR1, NPRL3, NUDT7,
NXT1, ODR4, P4HA2, PAX4, PHGDH, PHKB, POLE2, PRCP, PRKAG2, PTK2B, PTPRF, REG1CP, RPA2, SIRT3, SLC25A13, SYK, TAF4, TBC1D1, TBC1D31, TCERG1, TPM1, TRIM13, UBE2C, UBQLN2, UTP14A,
VWA7, ZBTB35, ZC3H7B, ZNF287, ZNF586, ZNF821, ZNF862, ZNF91

Down-regulated or lower (82):
- ACTL7A (actin like 7A)
- ADCK2 (aarF domain containing kinase 2)
- ANGEL2 (angel homolog 2)
- ANO3 (anoctamin 3)
- AOAH (acyloxyacyl hydrolase)
- APOA1 (apolipoprotein A1)
- ASF1A (anti-silencing function 1A histone chaperone)
- B3GALT1 (beta-1,3-galactosyltransferase 1)
- BRD3OS (BRD3 opposite strand)
- CACFD1 (calcium channel flower domain containing 1)
- CD68 (CD68 molecule)
- CD8A (CD8 subunit alpha)
- CDC16 (cell division cycle 16)
- CDC27 (cell division cycle 27)
- CDKL3 (cyclin dependent kinase like 3)
- CELSR3 (cadherin EGF LAG seven-pass G-type receptor 3)
- CHD3 (chromodomain helicase DNA binding protein 3)
- CHKB (choline kinase beta)
- CLEC16A (C-type lectin domain containing 16A)
- COMT (catechol-O-methyltransferase)
- COPB2 (coat protein complex I subunit beta 2)
- CRYBB1 (crystallin beta B1)
- CSPG4 (chondroitin sulfate proteoglycan 4)
- CXCR1 (C-X-C motif chemokine receptor 1)
- DBR1 (debranching RNA lariats 1)
- DCTN5 (dynactin subunit 5)
- DDX27 (DEAD-box helicase 27)
- DDX47 (DEAD-box helicase 47)
- DEGS1 (delta 4-desaturase, sphingolipid 1)
- DKC1 (dyskerin pseudouridine synthase 1)
- DNAH3 (dynein axonemal heavy chain 3)
- DPT (dermatopontin)
- DSP (desmoplakin)
- EGFR (epidermal growth factor receptor)
- EID1 (EP300 interacting inhibitor of differentiation 1)
- ELK4 (ETS transcription factor ELK4)
- FAM182B (family with sequence similarity 182 member B)
- FASTKD1 (FASTK mitochondrial RNA regulator 1)
- FCER2 (Fc epsilon receptor II)
- FERMT2 (FERM domain containing kindlin 2)
- FH (fumarate hydratase)
- GLT8D1 (glycosyltransferase 8 domain containing 1)
- GNAS (GNAS complex locus)
- GRIN1 (glutamate ionotropic receptor NMDA type subunit 1)
- GTF2E2 (general transcription factor IIE subunit 2)
- GTF2IRD1 (GTF2I repeat domain containing 1)
- GTF3A (general transcription factor IIIA)
- HMGN5 (high mobility group nucleosome binding domain 5)
- IDH3G (isocitrate dehydrogenase (NAD(+)) 3 non-catalytic subunit gamma)
- IL16 (interleukin 16)
- IL17RC (interleukin 17 receptor C)
- IL27RA (interleukin 27 receptor subunit alpha)
- IPO7 (importin 7)
- KAZN (kazrin, periplakin interacting protein)
- KCNJ12 (potassium inwardly rectifying channel subfamily J member 12)
- KLHL20 (kelch like family member 20)
- LDHC (lactate dehydrogenase C)
- LINC01565 (long independently transcribed non-coding RNA 1565)
- LOC100508797
- MYO1F (myosin IF)
- NALF2 (NALCN channel auxiliary factor 2)
- NPBWR2 (neuropeptides B and W receptor 2)
- NR4A3 (nuclear receptor subfamily 4 group A member 3)
- NRXN2 (neurexin 2)
- OR7A5 (olfactory receptor family 7 subfamily A member 5)
- PGM1 (phosphoglucomutase 1)
- PI3 (peptidase inhibitor 3)
- PPP1R16B (protein phosphatase 1 regulatory subunit 16B)
- PPWD1 (peptidylprolyl isomerase domain and WD repeat containing 1)
- PRKCI (protein kinase C iota)
- PRUNE1 (prune exopolyphosphatase 1)
- PRY (PTPN13 like Y-linked)
- RACK1 (receptor for activated C kinase 1)
- RECK (reversion inducing cysteine rich protein with kazal motifs)
- SNHG20 (small nucleolar RNA host gene 20)
- STAT5B (signal transducer and activator of transcription 5B)
- TLK1 (tousled like kinase 1)
- TMEM258 (transmembrane protein 258)
- TXNRD1 (thioredoxin reductase 1)
- USP14 (ubiquitin specific peptidase 14)
- WNT7A (Wnt family member 7A)
- WSB2 (WD repeat and SOCS box containing 2)

Gene set: CPC007 A549 6H-ncgc00188536-01-10.0
